LJP006 A549 24H-GDC-0941-0.37
Homo sapiens, Enrichr library LINCS L1000 Chem Pert

Set type: genes differentially expressed after treatment with a drug or compound
Resource: https://clue.io/

Up-regulated or higher (40):
- IRS2 (insulin receptor substrate 2)
- CSGALNACT1 (chondroitin sulfate N-acetylgalactosaminyltransferase 1)
- CDKN1B (cyclin dependent kinase inhibitor 1B)
- ALDH5A1 (aldehyde dehydrogenase 5 family member A1)
- ENO2 (enolase 2)
- BPIFA1 (BPI fold containing family A member 1)
- GPER1 (G protein-coupled estrogen receptor 1)
- LAMA4 (laminin subunit alpha 4)
- CD44 (CD44 molecule (IN blood group))
- CELSR2 (cadherin EGF LAG seven-pass G-type receptor 2)
- SFRP1 (secreted frizzled related protein 1)
- F5 (coagulation factor V)
- ARL6IP5 (ARF like GTPase 6 interacting protein 5)
- RGS4 (regulator of G protein signaling 4)
- ATP6V1D (ATPase H+ transporting V1 subunit D)
- OPN3 (opsin 3)
- ETV1 (ETS variant transcription factor 1)
- MYH10 (myosin heavy chain 10)
- LXN (latexin)
- NPTX1 (neuronal pentraxin 1)
- LGALS3BP (galectin 3 binding protein)
- CD9 (CD9 molecule)
- CTSA (cathepsin A)
- ACSL1 (acyl-CoA synthetase long chain family member 1)
- MATN2 (matrilin 2)
- DUSP6 (dual specificity phosphatase 6)
- UGDH (UDP-glucose 6-dehydrogenase)
- RBM34 (RNA binding motif protein 34)
- CCL20 (C-C motif chemokine ligand 20)
- RAD51AP1 (RAD51 associated protein 1)
- IGF2BP3 (insulin like growth factor 2 mRNA binding protein 3)
- ATP9A (ATPase phospholipid transporting 9A)
- GRN (granulin precursor)
- KRT18 (keratin 18)
- DDAH1 (dimethylarginine dimethylaminohydrolase 1)
- PERP (p53 apoptosis effector related to PMP22)
- BEX1 (brain expressed X-linked 1)
- TST (thiosulfate sulfurtransferase)
- RNF130 (ring finger protein 130)
- EHD3 (EH domain containing 3)

Down-regulated or lower (47):
ADIRF, ANPEP, ASNS, CD300A, COL3A1, CRK, CSTA, CXCL10, CXCL12, CYB5A, DACH1, DENND2D, E2F2, FCGR2B, FRZB, GATM, GCLM, GIMAP6, H2BC8, IGHM, IGKC, IGL, IL13RA2, ISG20L2, JCHAIN,
LRRFIP1, LTF, LYPLA1, MARS1, MRTO4, MXRA5, NAT1, NLRP2, PCK2, PHGDH, PRPF4, PSAT1, RAB20, RBM3, REG1A, SGCB, SLC1A4, SSBP2, TOB1, TRD, VTCN1, ZNF91
